BRD-K03286808
Homo sapiens, Harmonizome dataset LINCS L1000 CMAP Chemical Perturbation Consensus Signatures

Set type: small molecule perturbation
Association: gene-small molecule associations by differential expression of gene following small molecule perturbation
Measurement: gene expression by L1000 assay

Increased expression (224):
MRPS27, RGS13, PSRC1, PRRX1, MLX, MAK16, HPX, TAT, CDC25A, TG, ACKR5, ADRA1D, HBB, IRAG2, PRTN3, NOL11, BAZ1B, APOA2, TTC4, DSCR4, DGKI, SLC22A3, ASGR2, TBCC, MBL2,
GRWD1, ILF3, C9, KCNC4, DLEU1, NME8, MAGEA8, CCL16, MASP2, DALRD3, EDA2R, UBE2C, COX10, DDX47, CCNB1, PPFIA1, SAA4, SRF, CDC27, PPP6R3, SATB1, ITIH2, TMEM11, MAPK6, IL1RN,
MED20, STMN2, APOC2, LY6G6D, FGF7, POU4F2, MMP9, ORM1, THOC1, BRINP1, AHSG, VPS52, CPSF7, PSME3, RERGL, SERPINC1, IGFBP1, MAT1A, HCRT, PHACTR1, TIAL1, PRAMEF10, AIM2, CPN2, ASB8,
HPD, XKR8, ACTL6B, MSL1, SLC36A1, VSNL1, MUC6, CDK14, CYP4F3, PRL, F12, TYW1, HCRTR2, GSE1, GPR3, CSTA, PUS7L, HLA-F-AS1, RAG2, TBC1D13, RAF1, SEMG1, FOXA2, TRIAP1, SRSF3,
ZNF335, MRPL2, PSMB6, BHMT, CLASP2, RPS28, POLD3, GTF3C4, KIF4A, TFEC, COPS3, RIC8A, APOF, RGS4, CNN2, ZSCAN12, CD74, CYP2E1, CLEC4M, COLEC10, CDO1, FADD, DEK, RNPS1, PPP3CB,
PMCHL1, AMBP, KRT16, CA14, MARCKSL1, SENP5, ROCK2, THY1, RAD51, PIAS2, KALRN, TIMM8A, MEA1, CYP7B1, PZP, FOXE1, TTPA, CA5A, RASA1, TOE1, CETP, TAAR3P, ORC1, S100A12, NOP2,
DPYS, CNOT9, HIGD2A, SMAD9, SEPTIN7, NUDT3, ARSL, LPAL2, PLPPR1, DLG2, C5, CTSG, HNMT, NAA50, CHI3L1, HTRA1, RBFOX2, C8A, ATP13A3, HAO1, SCNM1, PAK4, MPP3, ITIH3, ATAT1,
GPX2, PRR16, NAV3, SERPINB10, NCSTN, STMN4, EIF2B5, PLG, PRRC2B, HOXC11, H1-6, PRCC, SHQ1, USP21, STAB2, MILR1, DHX35, NHLH2, ZC4H2, NGDN, EN1, PSMB5, ACSM5, CCL19, STAG3L4,
GPATCH4, TAGLN3, CLTCL1, KCTD15, ADAMTS2, THAP12, SBNO1, POLR3B, AURKA, SNAP91, SPP1, TARBP2, CCHCR1, IGSF6, TOR4A, KRT24, ALDH1L1, MRPL44, ZBED5, ARHGAP11A, ANP32A, COA7, EIF2B1, VAV1

Decreased expression (168):
SDF2L1, FDFT1, HERPUD1, OPN3, KATNB1, LRIG1, HMGCS1, CERS4, PELI2, P2RX4, EMD, FADS1, EXPH5, TMEM40, HMGCL, SMIM14, UGDH, SPCS3, IGF1R, SLC6A4, RCBTB1, LSS, NEDD9, PCSK5, PDIA3,
PMM1, XBP1, IRF4, DHCR24, WDR91, FDPS, ERG28, MANF, PEG10, ATXN2L, NUCB2, SCD, NFKB2, SENP7, KLHL28, CYTH3, SSR4, LSR, MXD4, DDIT4, PELI1, RAB21, ACSL3, WIPI1, HEY2,
UTRN, AIFM1, MBNL2, TSC22D3, PDIA6, MFSD6, SLC6A14, PLLP, CUEDC1, TBX4, SCNN1A, RUFY2, DHRS11, HSP90B1, OAT, CDS1, MSMO1, HYOU1, CRYBG1, AVPI1, CALU, PI4K2A, P2RY14, SH3GLB2, NAMPT,
PTPRE, STRA6, ETS1, TJP3, PDIA4, DNAJC10, PLCB1, RNF170, TNFAIP2, ARID5B, RABAC1, ST6GALNAC4, NAAA, CRELD2, RAPSN, COBL, TMEM50A, LRRC8E, STMN3, CD55, SQLE, EPRS1, HSPA6, NIBAN1, DDOST,
ABCA12, SYNGR2, SLC30A9, PDK3, ZNF706, AACS, SERGEF, CCZ1B, MVD, SPTLC2, HIBCH, ZNF516, WIF1, PLEKHS1, RPGRIP1L, FH, LDLR, TLE4, SGCE, CREB3L2, BCL2L13, HSPA5, DIO2, MVK, L1CAM,
HSD17B7, OSGIN2, LEF1, LGALS3, CTSH, ZSCAN18, EGLN3, CD47, GOLGA2, ATG3, ZKSCAN1, ETV6, PDIA5, CCNG2, PNRC1, OPTN, TM7SF2, COG5, PDZD2, DHCR7, TTC17, PMS2P3, LRPAP1, PGBD5, CTSF,
TESK2, PGRMC1, CHRNA9, CARMIL1, TMEM100, ALDH1A3, DNAJB2, PDE8A, PCK2, RALA, P4HB, TFPI2, SLC26A2, OCEL1, MGLL, ZNF506, INPP4B, TICAM1
